Organism: Homo sapiens
Source: Enrichr library LINCS L1000 Chem Pert Consensus Sigs
Set type: genes differentially expressed after treatment with a drug or compound
Resource: https://maayanlab.cloud/sigcom-lincs/#/Download

Up-regulated or higher (245):
RXRA, KYNU, KANK1, SUN1, SHC1, SEMA4C, STIMATE, NBPF10, TOR1AIP1, WFDC2, SPTSSA, TBC1D16, PLXNB2, MAGEA12, VPREB3, ARG1, NME3, SSBP2, AKAP12, TENM3, LCN2, CHST2, FABP6, CA12, ITGA5,
EMP3, SLITRK5, CXCL9, PAX5, STEAP3, TOP2B, MCM3, MAD1L1, PATZ1, HHEX, ENO2, RTN2, SERPINB4, MSRB2, CCNG2, JUP, CXCL13, PKM, CD19, UBE2C, TGFBI, GABRE, TOB2, SHOX2, PRKCI,
ACTC1, SVIL, LYST, PENK, RTL8A, ALG6, CIAO3, KLK3, EHBP1, ZNF146, SPEN, MAGEA6, IGFBP3, MANBA, EGR1, CDC25B, FASN, CP, MALL, IRS2, GNG11, TSPAN4, GALNT3, CHP1, GADD45B,
ALDH2, CD81, MCM5, TARDBP, EFEMP1, IGFBP4, PPL, CTSH, ATP6V0E2, IMPA2, ATP1B1, IER2, SERPINB2, NARF, IGF2BP3, MT1G, TFPI, MIOS, KRT7, STC1, SERPING1, BCHE, UPF3A, RNASE2, BCL6,
CCS, HIRA, SCPEP1, C2, SORD, SUV39H1, IDO1, BASP1, TRAF4, UBE2S, NUP50, TNFRSF21, TBL1X, ACSL1, PFKM, SLCO1B3, ZMYM2, NPC2, NFATC4, CKB, MAGEA3, CENPE, CHD8, PTGDS, IGFBP5,
ANGPTL4, PHLDA2, CCL19, NUPR1, SNRNP70, AHNAK2, HMGB2, ID1, GNAI1, CPS1, SCO2, CYP2A6, ATXN10, TGFBR2, MUC1, CSTA, SEMA3C, PCDH9, CLASRP, PEX11A, HP, MET, SEMA3F, VEGFA, AKR1B1,
LUC7L3, FZD2, NOTCH2, CD40, SELENBP1, ADGRA3, EHBP1L1, MTCL1, CDK5RAP3, OFD1, MARCKSL1, SLC25A13, AKR1C2, PDIA3, PCOLCE, PRKCA, PRG2, MLPH, MMP9, MT1X, SERPINB3, TRAPPC3, TCL1A, RASSF4, RAD23B,
CANT1, CTSB, ALDH3A1, COL7A1, DUSP1, TMEM131L, CD79B, TNC, SERPINF1, EPHB2, RASGRP2, MS4A3, TKT, TMEM106B, PAN2, LRBA, CST3, HOXA10, FUCA1, CAPN1, SRD5A1, SH3BGRL, PLAAT4, CD79A, INPP4B,
BIK, ALDH7A1, TNFAIP2, GSTA4, CES1, CRYBG1, PPP3CA, GBP1, HDHD5, POLG2, HLA-DPA1, GLUL, KANK2, CALD1, TMEM158, APOD, TBC1D4, SCN3A, GABBR1, TGM2, MICU2, C1S, KIF20A, RTN3, LAMA5,
AHNAK, AZGP1, TOP2A, USP48, ITGB1, FADS3, HMOX1, PRC1, ZBTB16, SKP2, KRT15, FBXL12, GBP2, CREB1, CLDN4, FAM3C, STK26, ZFP36L1, SATB2, PLK1

Down-regulated or lower (244):
ZSCAN18, TLR4, RAC2, TMC5, MSR1, ABCA8, UQCRH, CSF2RB, A2M, SULT1C2, PTGIS, LYZ, DCTN4, ZNF586, KCNJ2, CYB5R2, RCAN2, FABP4, PEG3, ACTA2, GPX7, PTX3, MICAL2, ACAT2, PRKCH,
COX7A1, SOAT1, CCNG1, LAPTM5, GTPBP8, IFITM1, AMIGO2, CORO1C, CHST15, LPL, SRGN, KIF14, ENDOD1, KLF6, COX7A2, DPH2, BCAT1, THBS1, SCGB1A1, BEX4, TRPS1, NELL2, CAB39, DCSTAMP, BAMBI,
SPRR3, SPARC, DLC1, KCTD12, LGALS4, CYP27A1, CARMIL1, CD53, CSTB, IFIT1, THBS2, RGS5, CTSS, MEOX2, BMP4, CXCL8, ZNF329, OPTN, SOWAHC, RNASE1, LAPTM4B, MREG, DHCR7, ZNF419, ATP8B1,
UCHL1, PAPSS2, CCRL2, TM6SF1, TM4SF1, MYLK, SPP1, ACP1, DUSP11, ATF3, CYTIP, EPCAM, LITAF, ANO1, HELLS, GPC3, TKTL1, IL1RN, TACC1, YIPF5, ZNF331, PPFIBP2, MOXD1, OAS1, PIP5K1B,
GRB7, FAR2, POSTN, GSTM3, FCGR3B, SLC1A4, CXCL5, RSAD2, OLR1, C5AR1, REEP1, ALDH1A2, CTSE, MGLL, TNFAIP3, C7, SLC26A2, PAK1, MECOM, VIM, TGFBR3, ADORA3, CDS1, CAMK2N1, MGP,
PLAC8, LRRN3, SRC, VPS35, PPM1B, HEY1, NEDD9, P2RX4, AQP4, ABCG1, ZNF551, ASPN, STK10, MCOLN1, MFAP5, ITM2A, S100A8, CPB1, PTPRN2, APBB2, STAP2, IFI27, CXCL14, CEACAM5, MRPS16,
CADPS2, GATA6, GPC4, ANOS1, HOPX, TREM2, PLA2G4C, SPARCL1, NDNF, ATP5MG, ABLIM1, ELOC, EIF5A, CLDN10, ENPP4, ASAP2, INHBA, GIMAP4, DDX21, PLXNC1, NTRK2, CHIT1, SLC16A1, HSPA8, CD200,
WWP2, ALOX5AP, SLC12A2, FEZ1, KRT20, CHST1, MS4A4A, LAMP5, TIMP3, CXCL2, PFKL, CCR1, PNMA2, OAT, AQP1, RAB11FIP1, RAPGEF5, BEX1, CCND2, LMCD1, DKK1, PRKCQ, MMP12, IL17RB, QPCT,
RNASE6, IFNAR2, FHL1, FBP1, SELE, SLAMF7, SCRG1, TNFAIP6, SLC47A1, MANSC1, CLIC5, PNMA8A, MATN2, FILIP1L, PROM1, TSPAN7, ERAP1, FGFR1, HBB, ADAT1, ADO, BHLHE41, MX1, VNN1, BTNL8,
CD52, ABCG2, TFRC, PHACTR2, TXNDC9, SMARCA1, NFATC3, LAMP3, PLLP, GPRC5B, SPINK1, QKI, CA2, SCG5, OAS2, EFNB2, ASCL1, NRIP3, PPIF

Gene list: Oxatomide
